fluoxetine mus musculus gpl1261 gse35763 chdir
Mus musculus, Enrichr library Drug Perturbations from GEO 2014

Study: GSE35763
Set type: genes differentially expressed after treatment with a drug or compound
Resource: http://www.ncbi.nlm.nih.gov/geo/

Up-regulated or higher (278):
Rpl23a, Rab7, Rpl13, Rpl3, Synj1, Slc25a3, Cyc1, Cfl1, Rpl18a, Ap2m1, Pebp1, Rbbp7, Map1lc3a, Ttc3, Atp6v1b2, Atp6v0c, BC016423, Rpl26, Mapk10, Mdh1, Isca1, Snurf, Uqcrb, Ctsb, Pcp4,
Rab6a, Rab6b, Pfn2, Septin5, Csnk1d, Clu, Tsen15, Rpl23, Rpl15, Psmd14, Vps28, Ppp3cb, Psma2, Efhd2, Snrpn, Ndufb7, Gda, Hsp90ab1, Actb, Tpt1-ps3, Add1, Cplx1, Srp14, Nme1, Rps29,
Arpc2, Jakmip1, Ndrg4, Atp6v1e1, Ndufs3, Hint1, Smim48, Rpl9, Fem1b, Rasgrf2, Rpl6, Cox5b, C1qbp, Vps35, Aldoa, Rps6-ps4, Ndufa3, Uqcr11, Pdhb, Cox4i1, Lpgat1, Itm2c, Calr, Eef1a2, Vti1b,
Rpl41, Mtmr11, Tuba1a, Chmp4b, Uqcrc2, Ndn, Coa3, Cycs, Olfm1, Akr1a1, Rbfox3, Dclk1, Rab3a, Morf4l1-ps1, Ndufb4c, Rpl38, Cox7a2, Map7d2, Enc1, Rps14, Ppp1cc, Ap3d1, Mdh2, Atxn10, Oaz1-ps,
Urgcp, Ppp3r1, Cox5a, Kxd1, Ndufb9, Stx1a, Cox6c, Tpi1, Psmb4, Lancl1, Hsp90aa1, Sdhb, Rap1gds1, Rps17, Sh3gl2, Tceal9, Rpl7a, Ywhab, Polr2b, Ckb, Rps7, Itpka, Uchl1, Sap18, Calm2,
Slc25a4, Ubb-ps, Rgs2, Tmem59l, Atp2b1, Atp6v0d1, Rpl24, Rack1, Dnm1, Ubc, Cox6b1, Gm16409, Gdi2, Stmn3, RAB1, Cct2, Rps6, Eno1, Ppp2ca, Snca, Stxbp1, Prkcb, Atp6v1d, Selenow, Scn2b,
Rpl5, Nt5dc3, Hspa5, Tmsb10, Gm867, Tubb5, Fnta, Ndfip1, Myl12b, Cox6a1, Zfp706, Aplp1, Gm6788, Rasgrf1, Ppia, Rnf187, Rps27rt, Hax1, Eif3g, Rnf14, Syt1, Nfix, Atp1a1, Ywhah, Ctbp1,
Ldhb, Nckap1, Pak1, Ndufb10, Arpc5l, Eef1a1, Stmn1, Rps3a1, Ndufa12, Atp5pd, Zwint, Fbxl16, Prnp, Ndufv2, Slc25a5, Ppp2r1a, Ndufs8, Rtn4, Pgk1, Oga, Itm2b, Gm10335, Dynll1, Rpl28, Rplp1,
Thy1, Mrpl30, Vps29, Gabarapl1, Atp2a2, Ndufs7, Tamalin, Eno2, Nsg2, Psmb1, Arpp19, Clns1a, Sumo2, Prkar1b, Kifbp, Atp5f1c, Eif3c, LOC100503055, Rn18s, Eif3e, Dgkz, Cyfip2, Snap47, Gm12481, Uqcrfs1,
Tuba1b, Atp5f1d, Rbx1, Atp5mc3, Gapdh, Rps16-ps2, Rps2, Gnas, Gm5805, Arf1, Eno1b, Camk2n1, Tprg1l, Septin8, Hpca, Actg1, Mrps14, Ndufc2, Eif1, Mllt11, Gstp1, Klhdc3, Pde2a, Lancl2, Morf4l1,
Ndufab1, Nme2, Tmsb4x, Tmx2, Ndufa10, Rpl36, Tsc22d1, Syn2, Rps28, Napb, Pi4ka, Rpl8, Ndufa13, Basp1, Pabpn1, Nsf, Bex1, Ncdn, Pttg1, Gm5526, Gpx4, Pgrmc1, Rpl34-ps1, Tma7, Rpl19,
Vdac1, Tuba4a, Atp1b1
